Organism: Homo sapiens
Source: Harmonizome dataset CMAP Signatures of Differentially Expressed Genes for Small Molecules
Set type: small molecule perturbation
Association: gene-small molecule associations by differential expression of gene following small molecule perturbation
Measurement: gene expression by microarray

Increased expression (100):
PECAM1, NRF1, MMP17, RBFOX1, MLANA, MPZ, PLAAT2, NCKIPSD, EPHB1, SRSF7, NUDT11, RGL1, IFNA2, CD52, MASP2, ING4, CD3D, OR2B6, CD4, KCNJ15, DCTN1, IL11, TAP2, DPP4, IL2RG,
SIGLEC7, IRF2BP1, BCL2L10, PGGHG, SARM1, BMP8A, MICAL2, PTCRA, POLL, NPR1, CNTLN, UBE3A, DGCR8, ADM, KSR1, SDHD, SEMA6B, ATG10, SULT1C2, PKDREJ, PCDHGA9, MAPK10, GDPD2, NBL1, PON3,
DNMT3A, SERPINI2, BTG2, GRIN2B, AGO4, APOBEC2, FBXO21, DMP1, XRCC4, SLC52A1, RASSF2, RUNDC3A, ITIH3, NOX3, NCOR2, CD8A, ADCY2, TSNAXIP1, RAP1GAP, MYBPC3, FFAR3, COL5A1, MCAM, PCDHB12, GLP1R,
ZNF639, MYOC, PLCD1, FHIT, PMFBP1, GRIK2, GCNT4, ATN1, KRT75, DIRAS3, CEP41, LLGL1, ZZEF1, KLHL25, WSCD1, PVALB, KCNAB1, CYLD, PYY, POLDIP3, OR1E1, PTPRJ, TM4SF20, CBLIF, TBXA2R

Decreased expression (96):
- KCTD20 (potassium channel tetramerization domain containing 20)
- DNAJA4 (DnaJ heat shock protein family (Hsp40) member A4)
- CLCN6 (Cl-/H+ antiporter 6)
- OXCT2 (3-oxoacid CoA-transferase 2)
- PODNL1 (podocan like 1)
- GNA14 (G protein subunit alpha 14)
- ETV6 (ETS variant transcription factor 6)
- ZBTB44 (zinc finger and BTB domain containing 44)
- SLC7A2 (solute carrier family 7 member 2)
- FGF23 (fibroblast growth factor 23)
- SGCG (sarcoglycan gamma)
- ZNF446 (zinc finger protein 446)
- ZNF750 (zinc finger protein 750)
- TMEM209 (transmembrane protein 209)
- ELOA2 (elongin A2)
- S100A7 (S100 calcium binding protein A7)
- ZNF532 (zinc finger protein 532)
- APOLD1 (apolipoprotein L domain containing 1)
- F9 (coagulation factor IX)
- TMA16 (translation machinery associated 16 homolog)
- OR1G1 (olfactory receptor family 1 subfamily G member 1)
- SIGLEC15 (sialic acid binding Ig like lectin 15)
- CHST8 (carbohydrate sulfotransferase 8)
- ARMCX2 (armadillo repeat containing X-linked 2)
- NOL12 (nucleolar protein 12)
- CCDC71 (coiled-coil domain containing 71)
- HDAC5 (histone deacetylase 5)
- FRK (fyn related Src family tyrosine kinase)
- TRDMT1 (tRNA aspartic acid methyltransferase 1)
- SULT4A1 (sulfotransferase family 4A member 1)
- IL1RAPL2 (interleukin 1 receptor accessory protein like 2)
- GMPR (guanosine monophosphate reductase)
- GAMT (guanidinoacetate N-methyltransferase)
- IFT140 (intraflagellar transport 140)
- SLC12A6 (solute carrier family 12 member 6)
- SIRT2 (sirtuin 2)
- DDIT3 (DNA damage inducible transcript 3)
- C5AR2 (complement C5a receptor 2)
- DCAF4 (DDB1 and CUL4 associated factor 4)
- MRPL41 (mitochondrial ribosomal protein L41)
- ZFP37 (ZFP37 zinc finger protein)
- ZNF484 (zinc finger protein 484)
- COPG2IT1 (COPG2 imprinted transcript 1)
- GPR39 (G protein-coupled receptor 39)
- MAGEF1 (MAGE family member F1)
- REM1 (RRAD and GEM like GTPase 1)
- STRA6 (signaling receptor and transporter of retinol STRA6)
- GTF2A1 (general transcription factor IIA subunit 1)
- ADAP2 (ArfGAP with dual PH domains 2)
- FFAR2 (free fatty acid receptor 2)
- TCHH (trichohyalin)
- DYSF (dysferlin)
- MTNAP1 (mitochondrial nucleoid associated protein 1)
- ANKRD28 (ankyrin repeat domain 28)
- ZMAT5 (zinc finger matrin-type 5)
- PROCR (protein C receptor)
- POM121L2 (POM121 transmembrane nucleoporin like 2)
- ATAD5 (ATPase family AAA domain containing 5)
- ZNF350 (zinc finger protein 350)
- PDE8B (phosphodiesterase 8B)
- KCTD7 (potassium channel tetramerization domain containing 7)
- SLC12A8 (solute carrier family 12 member 8)
- RAB30 (RAB30, member RAS oncogene family)
- LONRF3 (LON peptidase N-terminal domain and ring finger 3)
- PDPR (pyruvate dehydrogenase phosphatase regulatory subunit)
- CES3 (carboxylesterase 3)
- GRAMD1C (GRAM domain containing 1C)
- ARHGEF17 (Rho guanine nucleotide exchange factor 17)
- PARD6B (par-6 family cell polarity regulator beta)
- CDK20 (cyclin dependent kinase 20)
- PTDSS2 (phosphatidylserine synthase 2)
- CYP2B7P (cytochrome P450 family 2 subfamily B member 7, pseudogene)
- SYNC (syncoilin, intermediate filament protein)
- LYRM9 (LYR motif containing 9)
- NFKBIL1 (NFKB inhibitor like 1)
- GALNT12 (polypeptide N-acetylgalactosaminyltransferase 12)
- HP1BP3 (heterochromatin protein 1 binding protein 3)
- LRRC61 (leucine rich repeat containing 61)
- RNF126P1 (ring finger protein 126 pseudogene 1)
- MGC12488
- XIAP (X-linked inhibitor of apoptosis)
- OVGP1 (oviductal glycoprotein 1)
- CFAP45 (cilia and flagella associated protein 45)
- SSTR4 (somatostatin receptor 4)
- H3C6 (H3 clustered histone 6)
- MAP3K1 (mitogen-activated protein kinase kinase kinase 1)
- ATAT1 (alpha tubulin acetyltransferase 1)
- KPNA5 (karyopherin subunit alpha 5)
- KIAA0319L (KIAA0319 like)
- TMEM45A (transmembrane protein 45A)
- ABCB8 (ATP binding cassette subfamily B member 8)
- PITX2 (paired like homeodomain 2)
- SERPINA5 (serpin family A member 5)
- GNA15 (G protein subunit alpha 15)
- PLA2G3 (phospholipase A2 group III)
- SENP7 (SUMO specific peptidase 7)

Set: pentetic acid-5629
